Organism: Homo sapiens
Source: Harmonizome dataset Tahoe Therapeutics Tahoe 100M Perturbation Atlas
Set type: drug perturbation
Association: gene-drug perturbation associations by differential expression of gene following drug perturbation
Measurement: gene expression by RNA-seq

Increased expression (100):
- FTH1 (ferritin heavy chain 1)
- NDRG1 (N-myc downstream regulated 1)
- ACTG1 (actin gamma 1)
- HMGCS1 (3-hydroxy-3-methylglutaryl-CoA synthase 1)
- CLTC (clathrin heavy chain)
- LASP1 (LIM and SH3 protein 1)
- FASN (fatty acid synthase)
- P4HB (prolyl 4-hydroxylase subunit beta)
- DTNA (dystrobrevin alpha)
- LUC7L3 (LUC7 like 3 pre-mRNA splicing factor)
- RNASEH2A (ribonuclease H2 subunit A)
- GAPDH (glyceraldehyde-3-phosphate dehydrogenase)
- ERBB2 (erb-b2 receptor tyrosine kinase 2)
- MYH9 (myosin heavy chain 9)
- GRB7 (growth factor receptor bound protein 7)
- PKM (pyruvate kinase M1/2)
- MUC6 (mucin 6, oligomeric mucus/gel-forming (gene/pseudogene))
- CCNL1 (cyclin L1)
- ACSS2 (acyl-CoA synthetase short chain family member 2)
- LDHA (lactate dehydrogenase A)
- MCL1 (MCL1 apoptosis regulator, BCL2 family member)
- POTEF (POTE ankyrin domain family member F)
- PDLIM5 (PDZ and LIM domain 5)
- SLC22A23 (solute carrier family 22 member 23)
- VEGFA (vascular endothelial growth factor A)
- ITCH (itchy E3 ubiquitin protein ligase)
- CEP250 (centrosomal protein 250)
- EEF1G (eukaryotic translation elongation factor 1 gamma)
- ITGA3 (integrin subunit alpha 3)
- KIF16B (kinesin family member 16B)
- ARIH1 (ariadne RBR E3 ubiquitin protein ligase 1)
- KRT19 (keratin 19)
- GSE1 (Gse1 coiled-coil protein)
- ITPR1 (inositol 1,4,5-trisphosphate receptor type 1)
- FLNA (filamin A)
- WAC (WW domain containing adaptor with coiled-coil)
- GRB10 (growth factor receptor bound protein 10)
- TOB1 (transducer of ERBB2, 1)
- SERPINA3 (serpin family A member 3)
- CEMIP (cell migration inducing hyaluronidase 1)
- EGR1 (early growth response 1)
- ATP8B1 (ATPase phospholipid transporting 8B1)
- GBE1 (1,4-alpha-glucan branching enzyme 1)
- LPP (LIM domain containing preferred translocation partner in lipoma)
- CCNY (cyclin Y)
- SRCIN1 (SRC kinase signaling inhibitor 1)
- NCOR2 (nuclear receptor corepressor 2)
- KIAA1217 (KIAA1217)
- PGK1 (phosphoglycerate kinase 1)
- ESYT2 (extended synaptotagmin 2)
- FADS2 (fatty acid desaturase 2)
- SEC23A (SEC23 homolog A, COPII component)
- CNOT1 (CCR4-NOT transcription complex subunit 1)
- SHROOM3 (shroom family member 3)
- NCOA6 (nuclear receptor coactivator 6)
- SREBF2 (sterol regulatory element binding transcription factor 2)
- AGAP1 (ArfGAP with GTPase domain, ankyrin repeat and PH domain 1)
- YAP1 (Yes1 associated transcriptional regulator)
- ANKRD12 (ankyrin repeat domain 12)
- INSIG1 (insulin induced gene 1)
- SMG1 (SMG1 nonsense mediated mRNA decay associated PI3K related kinase)
- TMEM165 (transmembrane protein 165)
- ACTN4 (actinin alpha 4)
- FAM13A (family with sequence similarity 13 member A)
- JUP (junction plakoglobin)
- MKRN1 (makorin ring finger protein 1)
- GPRC5A (G protein-coupled receptor class C group 5 member A)
- HOOK2 (hook microtubule tethering protein 2)
- PACSIN2 (protein kinase C and casein kinase substrate in neurons 2)
- PDK3 (pyruvate dehydrogenase kinase 3)
- B2M (beta-2-microglobulin)
- GNPDA1 (glucosamine-6-phosphate deaminase 1)
- TRPC4AP (transient receptor potential cation channel subfamily C member 4 associated protein)
- LDLR (low density lipoprotein receptor)
- PPP2R2A (protein phosphatase 2 regulatory subunit Balpha)
- SF1 (splicing factor 1)
- TSC22D2 (TSC22 domain family member 2)
- TMEM41B (transmembrane protein 41B)
- KDM6B (lysine demethylase 6B)
- BNIP3L (BCL2 interacting protein 3 like)
- PLEC (plectin)
- TRA2B (transformer 2 beta homolog)
- PCGF2 (polycomb group ring finger 2)
- TPCN1 (two pore segment channel 1)
- MYADM (myeloid associated differentiation marker)
- NUFIP2 (nuclear FMR1 interacting protein 2)
- AKAP9 (A-kinase anchoring protein 9)
- RAB7A (RAB7A, member RAS oncogene family)
- IGFBP5 (insulin like growth factor binding protein 5)
- RNASE12 (ribonuclease A family member 12 (inactive))
- GOLPH3 (golgi phosphoprotein 3)
- YEATS2 (YEATS domain containing 2)
- PLXNB2 (plexin B2)
- POLR2A (RNA polymerase II subunit A)
- TPD52 (tumor protein D52)
- UBA6 (ubiquitin like modifier activating enzyme 6)
- TRIO (trio Rho guanine nucleotide exchange factor)
- P4HA1 (prolyl 4-hydroxylase subunit alpha 1)
- LENG8 (leukocyte receptor cluster member 8)
- CWC25 (CWC25 spliceosome associated protein)

Decreased expression (100):
ASPH, RPL19, HSPA5, CDK12, YWHAB, AHNAK, PTMA, TMSB10, TRPS1, TPT1, HSP90AB1, RIMS2, THSD4, RARRES1, ACACA, CALM1, TMSB4X, ZNF217, CATSPERB, CCNI, ARFGEF2, STAU1, CALM2, TC2N, PIK3R3,
CANX, SMYD3, ARL6IP1, HSP90B1, PRRC2C, NTN4, SLFN5, RPS6KA3, RAD21, ALCAM, NCOA7, TAX1BP1, EXT1, MYO6, RPL23, ATP1B1, RPS24, ZFAND3, HIF1A, DLG1, RPS3, SEMA3C, ITGA2, IER3, CYP1B1,
DUSP16, NF1, SERPINB4, MAPK8, ARHGAP32, SLC7A2, RESF1, PMEPA1, SERINC3, VIM, HNRNPU, TMC5, EXOC4, NUCKS1, HSP90AA1, NIPBL, NPM1, OSMR, RPS8, RPL35A, RAB10, MARCKS, MAP4, RPL31, DSPP,
PRKDC, PSMD3, SYNE2, YBX1, STK4, PARP1, MYL12A, ASH1L, ST3GAL1, HNRNPH1, TXNRD1, PARD3, S100A9, FNDC3A, MACF1, BZW2, SERPINB3, DPYD, SETX, CARD16, FOXP1, IL1RAPL2, NIPSNAP2, OLA1, MYOF

Set: Glycyrrhizic acid_BT-474
Glycyrrhizic acid perturbation in BT-474 cell line (Tahoe Therapeutics)
